Set: Methimazole-28 mg/kg in Water-Rat-Liver-1d
Species: Rattus norvegicus
Database: Enrichr library DrugMatrix
Set type: genes differentially expressed in rat or human cells and tissues after a compound
Resource: https://ntp.niehs.nih.gov/drugmatrix/

Up-regulated or higher (293):
Aadac, Abcb11, Abcb6, Acaa1b, Acaa2, Acadm, Acadvl, Acat1, Acly, Acp3, Acsl4, Actl6a, Adh1c, Adhfe1, Adora3, Adprs, Adra2b, Adss2, Afg3l2, Ak2, Akr1d1, Akr7a3, Alad, Alb, Aldh6a1,
Amfr, Anapc2, Aox1, Arg1, Arl1, As3mt, Asxl1, Atp5f1a, Atp5f1c, Atp5mc1, Baat, Banf1, Bet1, Bkgd, Bola1, C18h18orf32, Ca3, Calm3, Capn15, Carhsp1, Cavin3, Cbr4, Cct2, Cd302, Cd99l2,
Cdc50a, Cdh1, Ces1c, Ces1e, Chmp5, Ciao2a, Clpp, Cmbl, Commd6, Cox14, Cox7a2l, Cox7b, Cpeb4, Cpt1a, Cul3, Cyp2a2, Cyp2e1, Cyp3a18, Cyp4f6, Cyp51, Dapk1, Ddx1, Decr1, Dnaja2, Dnajc15,
Dnase1l3, Uox, Dpyd, Dram2, Eef1b2, Ehhadh, Eif2s1, Eif2s2, Eif4a1, Eif5, Emc2, Ephx2, Erlin1, Fabp2, Farsb, Fetub, Fkbp11, Fmo5, Ftcd, Fth1, Gars1, Gbe1, Gcgr, Gch1, Gclc,
Gdf15, Glod5, Glrx3, Glyatl2, Gnpnat1, Grpel1, Gsr, Gsta2, Gsta3, Gstp1, Gstt3, Hacl1, Hadhb, HIAT1, Hmga2, Hmgb1, Hprt1, Hsd17b10, Hsd17b2, Hspb3, Hspe1, Hypk, Igfbp2, Inmt, Isyna1,
Itih4, Kat2b, Kgd4, Khk, Lamtor1, Lamtor2, LOC120101643, Lrp1, Lsm14a, Luc7l2, Lypla1, Map2k5, Mat1a, Mat2b, Mcrip2, Mdh2, Med20, Med21, Med4, Memo1, Mgat3, Mgmt, Mif, Mmp14, Mrpl16,
Mrpl28, Mrpl32, Mrpl9, Mrps28, Mrps33, Mtx2, Mvd, Nap1l4, Naxd, Naxe, Ndufb8, Ndufs2, Ndufv2, Nedd8, Nfe2l2, Nipsnap1, Nlgn2, Nptxr, Nqo1, Nsun2, Nudt4, Nupr1, Oplah, Orm1, Os9,
Pdcd2, Pdcd6ip, Pebp1, Pecr, Peli1, Pfkfb1, Pnpt1, Pc, Popdc2, Ppa1, Ppie, Ppm1a, Ppp1ca, Ppp4r3a, Prodh1, Prodh2, Prpf4b, Prps1, Psma5, Psmb10, Psmb3, Psmb4, Psmb7, Psmc2, Psmd3,
Pts, Pxmp2, Rab11a, Ran, Rbbp6, Rbis, Rbp1, Rcl1, Rdh11, RGD1561181, RGD1565157, Rnf128, Rnpc3, Rpl12, Rpl13a, Rpl23, Rpl32, Rpl35a, Rpl39, Rps10, Rps11, Rps15, Rps17, Rps20, Rps3a,
Rps5, Rps6, Rps7-ps20, Rps8, Rpsa, Rsrc2, Rtcb, Samm50, Sar1b, Sars1, Sc5d, Scn4a, Sctr, Sdf2l1, Sdhb, Selenof, Selenoh, Serpina10, Serpina3m, Slc19a2, Slc22a1, Slc22a18, Slc22a7, Slco2b1, Smpdl3a,
Sorbs1, Spry1, Stat2, Stbd1, Sult1a1, Sult1e1, Sult2a1, Tacr1, Tars2, Tbca, Tgoln2, Timm10, Timm8a1, Tmed7, Tmem14c, Tmem150a, Tmem208, Tmem223, Tmem256, Tnf, Tpd52l2, Tpsb2, Trap1, Trpm7, Tsku,
Tspan31, Tst, Txn1, Ubl3, Ufsp2, Ugdh, Ugp2, UGT1A6, Ugt2b15, Uqcc2, Uqcrh, Use1, Usp3, Washc3, Wdr11, Yipf1, Zfand6, Zfp36l1

Down-regulated or lower (307):
Coq3 Vdac3 Fbxo9 Pdia5 Sec11c Vtn Gckr Tmed9 Nr1h4 Lage3 Clp1 Pttg1ip Kcna2 Ubqln1 Jtb Plg Rarres2 Dstn Gabarap Rrp7a Hadh Atp5pb Pacc1 Ssna1 Depp1
Mpnd Cideb Selenop Notch2 Gstm1 Ghdc Ttn Rida Plau Crot C1h11orf58 Ap2m1 Smpd1 Nrep Dio1 Wbp1l Idi1 C2 Mbl1 Araf Tspan12 Csad Rpl6 Spp2 Ndufa3
G0s2 Lamp2 Slc25a10 Rnaset2 Enpp1 C1qb Lypla2 Mtss1 Aasdhppt Snrpel1 C9 S100b Fabp7 Ethe1 C13h1orf115 Hao2 Akr1c14 Mgst1 P4hb Hsd17b6 Apoa5 RGD1565889 Clu Adi1 Cyp3a23-3a1
Esd Ccl6 Ppp2r1b Sert1 Sec11a Fbp1 Tyrobp Dgat2 Ndufb10 Ndufa5 Eif4e2 Lamp1 Nit1 Ei24 Cfi Eef2 Mpc1 Msmo1 Pck1 Cycs Psma6 Xylb Cldn3 Acox1 Ccdc47
Cr1l Abcc2 Nsdhl Micos10 Klf9 Acsl1 Apoe Hsbp1 Myh9 Fah Pdia3 Phb2 Tmbim6 Stac3 Ang Shfl Cxxc5 Npc2 C4bpb Serpina3n Nme3 Acp2 Vdac2 Snw1 Apcs
Tmed2 Tprg1l Fads1 Mrpl27 Ndufs7 Cops9 Herpud1 Cyp2c22 Kank1 Abhd14b Dhtkd1 Pccb Mrps24 Trim28 Cyp2c11 Secisbp2l Tsc22d1 Atp5mc2 Pgk1 Perp Adtrp Abi1 Ddc Rab5if Fbxw5
Serpind1 S100a16 Rbm8a Cdc42 Apoa2 Wfdc2 Vps51 F5 Urah Sod1 Nme2 Pgap6 Slc6a13 Mgat4b Adipor2 Sigmar1 Akr1c3 Dmgdh Pabir1 Plpp3 C17h6orf62-ps1 Cth Bri3 Cela1 Insig2
Cyp1a2 Nipsnap3a Dynll2 Manf Rps19 Hp Abhd8 Ldha Rnls Pigr C4bpa Cdh17 Atp5mc3 Rcbtb2 Pah Ak3 Smad5 Gk Tmem205 Nt5e HSD3B Serpina11 Plbd2 Reln Xpo7
Otc Rad23b Rnase4 Vps25 Slc25a3 Itih3 Anapc5 Ctsc Wbp2 Mrfap1 Comt Slc27a2 Ddx6 Tram1 Oxa1l Dcxr Rbm25l1 Ebp Serpini2 Mrpl11 Katnbl1 Pon1 Lcat Ephx1 Gnmt
Cpn1 G6pc1 Rpl10 Kynu Copa Gamt Ltap1 Apoa1 Bzw1 SULT1C1 Psma4 Prdx1 Atp5f1d Kctd6 Thada Vkorc1 Psmg1 Enpp2 Asgr1 Cp Ldhal1 Ppp1cc Mrps5 Psmc1 Kmt2b
Mtarc1 Fmo1 Ehd1 Retsat Snx3 Tln2 Slc37a4 Apoo Tcp1 Gpm6a Hsd3b7 Sdf4 Mpst Vmp1 Upb1 C3 Ibsp Pemt Pdia4 Nit2 Asic3 Hrg Havcr1 Gjb1 Azgp1
Gc Lman1 Eif3h Smim14 Slc10a1 Etf1 Stard10 Stt3b Hspa5 Hmgn1 Oaf Sparc Pon2 Tm4sf4 Vamp4 Ndufb5 Tubb4b Cdo1 Gpha2 Rpl18 Emc10 Csrp1 Akap4 Nfatc4 Myd88
Fgb Selenow Mpp1 Tmem176a Furin Serpina3c Fabp1
